# Dimethyl Methylphosphonate-1500 mg/kg in Water-Rat-Kidney-1d

Organism: Rattus norvegicus
Source: Enrichr library DrugMatrix
Set type: genes differentially expressed in rat or human cells and tissues after a compound
Resource: https://ntp.niehs.nih.gov/drugmatrix/

Up-regulated or higher (391):
Ahcy, Myh9, Atp5f1c, Maf1, Hsd11b2, Spp2, Cpeb4, Mrfap1, Hk1, Snw1, Slc22a5, Snx2, Mpst, Pgrmc1, Cdo1, Apcs, Psph, Mbd3, Acy1, Perp, Crym, Trim28, Dpp4, Crtap, Pck1,
Ndrg1, Gnb1, Cisd1, Lamtor1, Slc27a2, Micos10, Bri3, Kctd6, Col4a1, Adss2, Dazap1, Copa, Atp5pb, Dusp3, Scoc, Anapc5, Aadat, Slc25a33, Ezr, Ldhb, Slc37a4, Plbd2, Ndfip1, Picalm, Psma1,
Smim14, Gclc, Pycr2, Hmgn1, Unc5a, Mtch2, Slc6a8, Ak4, Anpep, Parp2, Cnpy3, Eef1g, Rida, Ndst1, Pnp, Taldo1, Popdc2, Nisch, Nr0b2, Stard7, Cux1-ps1, Dlat, Lamp1, Sostdc1, Cd63,
Vps51, Shisa5, Thada, Pah, Plekhb2, Nudt4, Col4a5, Agxt2, Mif, Snx3, Ppm1a, Dapk1, Sptbn1, Ptcd3, Atp5mc2, Cmpk1, Aspg, Tsc22d1, Slc6a18, Ccni, Canx, Slc38a2, Ltbp4, Vamp2, Nedd4,
Stmp1, Cops9, Cox18, Ndufb5, Btbd2, Rrp1, Calm3, Lyz2, Itgb1, Ywhah, Abhd17c, Eci3, Ywhag, Rmnd5a, Spp1, Pon2, C1qbp, Calb1, Rack1, Tpm4, Slc25a10, Rere, Glb1, UGT1A6, Etnk1,
Rab11a, Lactb2, Tram1, Mtmr6, Cd74, Slc25a3, Samd4b, Rbm39, Oxa1l, Cryz, Dek, Smpd1, Tmed2, Ehhadh, Atp6ap2, Ptgr2, Atp5f1d, Ccdc47, Hsf1, Msh2, Pkp4, Akr1b15, Abhd14b, Gstp1, Tep1,
Hmga2, Anapc2, Igsf11, Emc3, Ghdc, Srsf5, Calm2, Cubn, Fbp1, Gstt3, Rab11b, Ei24, Sod1, Selenop, Grn, Pgk1, Ppp2r1b, Fam20c, Tpcn1, Wnk1, Cs, Atp5mf, Ptpn11, Hand1, Tbc1d14,
Upb1, Uqcrc2, Msrb1, Ppp1r1b, Ninj1, Ctbp1, Kgd4, Cela1, Tuba1b, Dio1, Folr1, Csrp1, Sult1c2a, Comt, Usp5, Hipk1, Gpx3, Cib1, Pabir1, Prdx1, Fam120a, Rhoa, Rdh16, Nr1h2, Egf,
Scamp2, Clta, Slpi, Bzw1, Pdk2, Gsr, Slco1a1, Psat1, Rps3a, Chst10, Nit1, Tln1, Atad1, Agpat1, Smad5, Ppp1cc, Tmed10, C10h5orf15, Hpn, Hnrnpk, Tdp1, Acox1, Ethe1, Acsm2, Gabarap,
Abca2, Pole4, Atp5f1a, Ndufa3, Rraga, Snx6, Nop10, Galnt11, Tfrc, Fermt2, Snx5, Dcph1, Atp1b3, Sec31a, Cotl1, Akt1, Gclm, Hao2, Ankrd46, Rfk, Srsf11, Sfrp2, Ip6k1, Vegfa, Immt,
Tmem50b, LOC120102456, Vdac2, Jkamp, Ldha, Dstn, Hsbp1, G3bp2, Atp6v0e2, Marchf6, Glod5, Glmp, Zc3h15-ps3, Idh3g, Strn4, Hcfc1r1, Pls3, Furin, LOC690109, Guk1, Ctsh, Ppfibp1, Bola3, Ivns1abp, Tns1,
Col6a3, Echs1, Mag, Bckdk, Dhtkd1, Pdcd7, Apoo, Rtcb, Pcbp1, Slc22a2, Aldh6a1, Agrn, Acadm, Sephs2, Pyroxd2, Hnmt, Mrpl17, Cxcl16, Umod, Fblim1, LOC685548, Atp1b1, Sdhd, Lrp2, Wbp2,
Bcap31, Cltc, LOC103690178, Cox5a, Cfl1, Kdelr1, Akap8l, Apoe, Tpt1, Slc12a7, Chpt1, Zfp638, Msmo1, Slc22a18, Cyb5a, Nipsnap1, Epcam, Lrpap1, P4hb, Higd2a, Tmem98, Prdx2, Pecr, Fads1, Dusp7,
G6pc1, Degs1, Hexa, Cycs, Glyatl2, Nherf1, Tff3, Ehd1, Nnt, Nit2, Tomm20, Eif4g2, Coa5, Ccdc80, Copg1, Chrna1, Ppp2ca, Fmo1, LOC100910973, Adi1, Pgam1, Selenof, Hdac6, Pttg1ip, Gosr1,
Mdh2, Apbb2, Mgat3, Btf3, Acta2, Uso1, Ephx2, Eif4a1, Ubr4, Mpc1, Sypl1, Taf11l1, Kcna2, Pbld1, Nme2, Tmbim6, Macir, Hmgb1, Gatm, Rpl29, Tgm2, Glyr1, Rmdn3, Arf4, Selenbp1,
Slc3a1, Tmem14c, Phospho2, Atp5mc1, Tardbp, Atp5mc3, Ogt, Tacr1, Mrps5, Gdi2, Kiaa1191, Ndufs7, Slc48a1, Mgp, Xylb, Rnf5

Down-regulated or lower (209):
Acaa2, Acadvl, Acp2, Acsl4, Add3, Ahdc1, Akr1a1, Alas2, Alcam, Anxa1, Arid2, Atp2b1, Atp6v0b, Banf1, Baz1b, Bend5, Bnip3l, Bola1, Ccnt2, Cdc42, Cdc50a, Cdk19, Cdkn1c, Ces1c, Chmp5,
Churc1, Cideb, Cisd3, Clic2, Cltrn, Cops4, Cops6, Copz1, Cox7b, Cpd, Cpne3, Creg1, Csad, Csde1, Cstb, Cul3, Cxcl12, Cxxc5, Dao, Dcn, Ddc, Ddx24, Ddx6, Depp1, Dgkg,
Dis3l, Dnajc15, Dnpep, Dync1li2, Eif2s1, Eps8, Erp29, Espn, Etf1, Fahd2a, Fmc1, Fst, Fth1, Fyttd1, Galnt2, Gda, Glul, Gpr21, Grpel1, Gsta2, Gsta3, Hddc2, Hip1, Hpcal1, Hrg,
Hspa5, Hspa8, Hspe1, Igfbp3, Igfbp5, Ikzf5, Inhbe, Inmt, Irf2bpl, Itm2c, Jup, Kdm5b, Klf9, Krt7, Lamp2, Laptm4b, Ldhal1, Lman1, LOC302085, Ltap1, Lzts2, Map3k12, Marcks, Med1, Mgmt,
Mmp2, Mpp1, Mrpl16, Mrpl18, Mrpl28, Mrpl43, Mrpl45, Mrps25, Msl2, Mtarc2, Mtdh, Mxd4, Ndufb8, Nedd8, Nf1, Nfib, Nlgn2, Nsa2, Nsmce2, Osgin1, Pacc1, Palm2akap2, Park7, Pccb, Pdlim5,
Pdpk1, Pfdn5, Phb2, Pitpnb, Plpp3, Pmpca, Ppp1r1a, Ppp2r5c, Prelid1, Prlr, Prph, Psma4, Psmb3, Psmc2, Pts, Pxmp4, Rbbp7, Rbis, Rcor1, Ren, Retsat, Rfc1, RGD1563521, Rhoc, Rnaset2,
Rnls, Rpl10, Rpl10a, Rpl12, Rpl23, Rpl32, Rpl39, Rpl6, Rpp14, Rps11, Rps17, Rps19, Rps6, S100a4, Sar1b, Scn4a, Sdcbp, Sdhb, Secisbp2l, Sertad1, Sertad2, Slc17a5, Slc25a30, Slc25a4, Slc4a4,
Slco1a8, Sod2, Sparc, Spop, Stat3, Stt3b, Dst, Syf2, Tbca, Tmed7, Tmed9, Tmem176a, Tmem252, Tmem256, Tmem50a, Tor1aip1, Tpm2, Trappc5, Trappc6a, Tsc22d4, Tubb4b, Txnip, Ube2b, Uqcc2, Urod,
Use1, Vapb, Washc3, Wbp1l, Wdfy1, Wfdc2, Ybx1, Zfand6, Zfp36l1
